Gene set: Cyclopamine
Species: Homo sapiens
Database: Enrichr library LINCS L1000 Chem Pert Consensus Sigs
Set type: genes differentially expressed after treatment with a drug or compound
Resource: https://maayanlab.cloud/sigcom-lincs/#/Download

Up-regulated or higher (248):
AADAC, ABLIM1, ABR, ACKR1, ACKR3, ACP6, ACSL3, ACTN1, ADA, ADGRG2, ADH1B, ADIRF, AEBP1, AGR2, AK4, AKR1B10, ALCAM, ALDH1A1, ALDH1A3, ALDH5A1, ALDOC, ALOX15B, ALOX5, ANXA1, ANXA11,
ANXA3, ANXA5, AOC3, AOPEP, AP1S2, AREG, ARHGAP29, ARHGEF40, ARRB2, ASB9, ATF3, ATP1A2, ATP6V0D1, BCAP31, BID, BIK, BIRC3, CAPNS1, CASP2, CAV1, CAV2, CCL2, CCL20, CD36, CD52,
CD9, CD99, CDC45, CDH2, CEACAM6, CES1, CETN2, CFD, CHMP4A, CHN1, CHRDL1, CIAPIN1, CILP, CLC, COMP, COMT, CRIP2, CRP, CSRP1, CST3, CST6, CSTA, CXCL1, CXCL5, CXCL8,
CYB5A, CYBB, CYP3A5, CYP4B1, CYP51A1, DHCR24, DHCR7, DKK3, DNAJC12, DNM1, DPYSL2, EBP, ECM1, EIF1AY, EIF2S3, EIF4G1, EIF5A, ELANE, ELOVL5, EMP1, EMP3, EREG, ERG28, FABP1, FABP6,
FADS1, FADS2, FASN, FBXO11, FDFT1, FDPS, FGF13, FHL1, FLNA, G6PD, GABRE, GCA, GNS, GPD1L, GPI, GPNMB, GPR137B, GREB1, GSN, GSR, GUK1, HILPDA, HMGCS1, HSPA2, ICAM1,
IDI1, IFNGR1, IGFBP2, IL1R1, INSIG1, IRS2, KDM5D, KLK10, KLK6, KLK7, KLK8, KRT18, KRT19, KRT20, KRT8, LCK, LCN2, LDLR, LGALS1, LGALS3BP, LMCD1, LSS, LTB, MAOA, MARCKSL1,
ME1, MMD, MMP3, MMP7, MPDU1, MPO, MSMB, MSMO1, MTF2, MYO1B, MYO5C, NFKB2, NPR1, NPY1R, NR0B1, NSDHL, OLFM4, PCP4, PDGFRL, PEA15, PGC, PGD, PIR, PLA2G2A, PLAT,
PLAU, PLSCR3, POLR2I, PON2, PRMT1, PRSS21, PSAP, QPCT, RAB11FIP1, RAD51AP1, RAMP1, RARRES2, RDH11, RFC3, RFC5, RNASE1, RNH1, RPIA, RPS4Y1, RTL8C, RUBCNL, S100A10, S100P, SC5D, SCD,
SCG2, SDCBP, SEMA3B, SERF2, SH3GLB2, SHTN1, SLC12A2, SLC25A1, SLC26A3, SORBS1, SORD, SORL1, SPARC, SPON1, SPON2, SQLE, SRSF1, STAT6, SYBU, SYNGR2, TAGLN2, TBX3, TCIM, TENM1, TGFBI,
TM7SF2, TMEM106B, TMEM135, TMOD3, TNFAIP2, TNFAIP3, TPD52, TPSAB1, TPSB2, TRAF5, TRIM16, TSC22D1, TSPAN8, TUBA1A, TUBB2A, UCHL1, UGT2A3, UGT2B28, UGT2B4, WSB2, WT1, YWHAB, ZYX

Down-regulated or lower (243):
A2M, ABAT, ABCG1, ADAMTS5, ADCY9, ADGRF5, ADM, AFF1, AIM2, AKR7A2, ANXA10, APBB2, ARG2, ARHGEF7, ARMCX1, ARMCX2, ARMCX3, AUTS2, BAG3, BASP1, BBOX1, C1QA, C1QB, CA12, CA2,
CCL4, CCL5, CCL8, CCN2, CD38, CD8A, CDA, CDC20, CDC42EP3, CEBPA, CEBPD, CGA, CHI3L1, CHST11, CHST12, CHST2, CHSY1, CLINT1, COL3A1, COL6A3, COL9A2, CP, CREBBP, CSNK1E, CTR9,
CTSV, CXCL10, CXCL12, CXCL13, CXCL14, CXCL9, DDX10, DDX21, DENND1B, DEPTOR, DLK1, DNTTIP2, DPP4, DPYD, EIF1, ELL2, EN1, ENPP1, ESRRG, FANCE, FKBP11, FMO2, FOXD1, FRZB, FSD1,
FZD1, GABRP, GALNT3, GBP1, GCNT1, GLS, GNAS, GOLGA4, GOLGA8H, GOLM1, GRAMD2B, GREM1, GZMA, GZMH, HAS2, HERC5, HEY1, HMOX1, HNMT, HOXC10, HSD17B2, ID1, IDO1, IFI44, IFIT1,
IFIT5, IGFBP4, IMPA2, INSR, IRF1, ITGA4, ITGAE, JAG2, JMJD6, KCNJ16, KIF13B, KIF20A, KLHL21, KRT15, KRT17, LAP3, LAT2, LRP2, LTF, MAN1C1, MAN2A1, MAST4, MDN1, MECOM, MED13L,
MET, MKNK2, MPPED2, MRPS2, MT1E, MT1F, MT1G, MT1H, MT1HL1, MT1X, MT2A, MYO7A, NDRG1, NFATC3, NID2, NKG7, NMRK1, NOTCH1, NTRK2, NUP50, OXTR, P2RX5, PAK1, PBX3, PDE4A,
PDGFC, PDGFRA, PDZRN3, PER3, PFKP, PFN2, PGF, PHF3, PLAAT4, PLCG2, PLCL2, PLK2, PLOD1, PLXNC1, PODXL, POSTN, PPP2R2A, PRC1, PROM1, PSMD2, PSMG2, PTPRN2, PTX3, RAB33A, RANBP2,
RAPGEF2, RASSF4, RBM34, RCAN1, RGS1, RGS16, RIOK2, RLF, ROCK1, RSAD2, RXRA, SAMSN1, SCD5, SCGB1D2, SCGB2A1, SCGB2A2, SCN3A, SCO2, SCPEP1, SEC14L1, SEC24A, SERPINA1, SERPINB5, SERPINH1, SETD2,
SFRP1, SIX1, SIX2, SLC2A1, SLC2A5, SLC39A14, SLC4A4, SLC6A14, SLK, SLN, SLPI, SMAD7, SMARCA2, SMCHD1, SNAI2, SPATS2L, STAM, STAU1, STC1, STUB1, TAP1, TASOR2, TCF7L1, TIMM9, TMEM176B,
TMSB15A, TNFRSF21, TNFSF10, TNFSF4, TOP1, TRPS1, TSPAN5, TTC38, TWIST1, UAP1, UCK2, VEGFA, VEGFC, VPS28, XPO7, XYLT1, YTHDC1, ZIC1
